# BRD-K03981224_Ethisterone_VCAP_6.0_h_10.0_um

Organism: Homo sapiens
Source: Harmonizome dataset LINCS L1000 CMAP Signatures of Differentially Expressed Genes for Small Molecules
Set type: small molecule perturbation
Association: gene-small molecule associations by differential expression of gene following small molecule perturbation
Measurement: gene expression by L1000 assay

Increased expression (22):
1060P11.3, ANPEP, ATP11B, ATP1B1, AZGP1, CD74, CERS6, CFB, CSRP2, GLRX, KRT18, MAFF, PBX3, PDE4B, PDLIM1, RGCC, SCGB1D2, SCGB2A2, SCNN1A, SPDEF, TGM2, ZNF91

Decreased expression (12):
CLU, ST7, LTBP1, RRS1, FAS, CPS1, KCTD12, RELN, IGFBP3, ETS2, HOXC6, STEAP1
